CPC010 HT29 6H-BRD-K99633092-10.0
Homo sapiens, Enrichr library LINCS L1000 Chem Pert

Set type: genes differentially expressed after treatment with a drug or compound
Resource: https://clue.io/

Up-regulated or higher (124):
- ACTC1 (actin alpha cardiac muscle 1)
- ACTG1 (actin gamma 1)
- ADCY2 (adenylate cyclase 2)
- ADH5 (alcohol dehydrogenase 5 (class III), chi polypeptide)
- ADM (adrenomedullin)
- ADRA2A (adrenoceptor alpha 2A)
- AK2 (adenylate kinase 2)
- AMDHD2 (amidohydrolase domain containing 2)
- ANP32A (acidic nuclear phosphoprotein 32 family member A)
- ANXA11 (annexin A11)
- APOE (apolipoprotein E)
- ARHGAP25 (Rho GTPase activating protein 25)
- ARHGAP33 (Rho GTPase activating protein 33)
- ARHGAP35 (Rho GTPase activating protein 35)
- ARHGEF3 (Rho guanine nucleotide exchange factor 3)
- ARRB2 (arrestin beta 2)
- ASRGL1 (asparaginase and isoaspartyl peptidase 1)
- ATAD3A (ATPase family AAA domain containing 3A)
- ATP11A (ATPase phospholipid transporting 11A)
- ATP2B1 (ATPase plasma membrane Ca2+ transporting 1)
- B4GALT6 (beta-1,4-galactosyltransferase 6)
- BAHCC1 (BAH domain and coiled-coil containing 1)
- BAP1 (BRCA1 associated deubiquitinase 1)
- BCLAF1 (BCL2 associated transcription factor 1)
- BECN1 (beclin 1)
- BOP1 (BOP1 ribosomal biogenesis factor)
- C11orf71 (chromosome 11 open reading frame 71)
- C2CD5 (C2 calcium dependent domain containing 5)
- C5 (complement C5)
- CACNB1 (calcium voltage-gated channel auxiliary subunit beta 1)
- CACNG4 (calcium voltage-gated channel auxiliary subunit gamma 4)
- CACNG5 (calcium voltage-gated channel auxiliary subunit gamma 5)
- CCDC59 (coiled-coil domain containing 59)
- CCL18 (C-C motif chemokine ligand 18)
- CCL25 (C-C motif chemokine ligand 25)
- CCR9 (C-C motif chemokine receptor 9)
- CD44 (CD44 molecule (IN blood group))
- CDADC1 (cytidine and dCMP deaminase domain containing 1)
- CDHR1 (cadherin related family member 1)
- CEP85 (centrosomal protein 85)
- CFH (complement factor H)
- CHD8 (chromodomain helicase DNA binding protein 8)
- CHI3L1 (chitinase 3 like 1)
- CISD1 (CDGSH iron sulfur domain 1)
- COL8A2 (collagen type VIII alpha 2 chain)
- COPZ2 (coat protein complex I subunit zeta 2)
- COQ8A (coenzyme Q8A)
- CPA4 (carboxypeptidase A4)
- CPS1 (carbamoyl-phosphate synthase 1)
- CPS1-IT1 (CPS1 intronic transcript 1)
- CREBBP (CREB binding lysine acetyltransferase)
- CREBZF (CREB/ATF bZIP transcription factor)
- DBH (dopamine beta-hydroxylase)
- DCAF10 (DDB1 and CUL4 associated factor 10)
- DDX19A (DEAD-box helicase 19A)
- DNAH9 (dynein axonemal heavy chain 9)
- DPM2 (dolichyl-phosphate mannosyltransferase subunit 2, regulatory)
- DPYSL3 (dihydropyrimidinase like 3)
- EDEM3 (ER degradation enhancing alpha-mannosidase like protein 3)
- EIF1AX (eukaryotic translation initiation factor 1A X-linked)
- EN1 (engrailed homeobox 1)
- ERLIN1 (ER lipid raft associated 1)
- ESR1 (estrogen receptor 1)
- FAM149B1 (family with sequence similarity 149 member B1)
- FAM163A (family with sequence similarity 163 member A)
- FBXL12 (F-box and leucine rich repeat protein 12)
- FDFT1 (farnesyl-diphosphate farnesyltransferase 1)
- FLOT1 (flotillin 1)
- FOSL2 (FOS like 2, AP-1 transcription factor subunit)
- FOXC2 (forkhead box C2)
- FOXJ2 (forkhead box J2)
- FUBP1 (far upstream element binding protein 1)
- GARRE1 (granule associated Rac and RHOG effector 1)
- GHITM (growth hormone inducible transmembrane protein)
- GJB3 (gap junction protein beta 3)
- GLP2R (glucagon like peptide 2 receptor)
- GOLGB1 (golgin B1)
- GPR107 (G protein-coupled receptor 107)
- GZMA (granzyme A)
- HDAC6 (histone deacetylase 6)
- HDC (histidine decarboxylase)
- HEG1 (heart development protein with EGF like domains 1)
- HEMK1 (HemK methyltransferase 1, mitochondrial release factors N(5)-glutamine)
- HLF (HLF transcription factor, PAR bZIP family member)
- HNF4G (hepatocyte nuclear factor 4 gamma)
- HOMER2 (homer scaffold protein 2)
- HSF1 (heat shock transcription factor 1)
- IFNA2 (interferon alpha 2)
- IGFBP1 (insulin like growth factor binding protein 1)
- IGFBP2 (insulin like growth factor binding protein 2)
- JPT2 (Jupiter microtubule associated homolog 2)
- JUN (Jun proto-oncogene, AP-1 transcription factor subunit)
- KIF5C (kinesin family member 5C)
- LAP3 (leucine aminopeptidase 3)
- MAIP1 (matrix AAA peptidase interacting protein 1)
- NABP1 (nucleic acid binding protein 1)
- NOS3 (nitric oxide synthase 3)
- NR1H2 (nuclear receptor subfamily 1 group H member 2)
- PHKB (phosphorylase kinase regulatory subunit beta)
- PLXNA1 (plexin A1)
- PRKAR1B (protein kinase cAMP-dependent type I regulatory subunit beta)
- PTK2B (protein tyrosine kinase 2 beta)
- PYGL (glycogen phosphorylase L)
- RAC2 (Rac family small GTPase 2)
- RBM15B (RNA binding motif protein 15B)
- REEP5 (receptor accessory protein 5)
- REX1BD (required for excision 1-B domain containing)
- RHOV (ras homolog family member V)
- SLC27A3 (solute carrier family 27 member 3)
- SMNDC1 (survival motor neuron domain containing 1)
- SORBS3 (sorbin and SH3 domain containing 3)
- SPAG7 (sperm associated antigen 7)
- STX1A (syntaxin 1A)
- SYK (spleen associated tyrosine kinase)
- SYNGR3 (synaptogyrin 3)
- TCERG1 (transcription elongation regulator 1)
- TMCO1 (transmembrane and coiled-coil domains 1)
- TRAPPC11 (trafficking protein particle complex subunit 11)
- TRIM13 (tripartite motif containing 13)
- UBE2C (ubiquitin conjugating enzyme E2 C)
- UTP14A (UTP14A small subunit processome component)
- VWA7 (von Willebrand factor A domain containing 7)
- XPNPEP2 (X-prolyl aminopeptidase 2)
- ZNF586 (zinc finger protein 586)

Down-regulated or lower (30):
- AAGAB (alpha and gamma adaptin binding protein)
- ACTL7A (actin like 7A)
- ACTR5 (actin related protein 5)
- ADAP1 (ArfGAP with dual PH domains 1)
- APOA1 (apolipoprotein A1)
- ATP8B2 (ATPase phospholipid transporting 8B2)
- CNOT4 (CCR4-NOT transcription complex subunit 4)
- CRYBB1 (crystallin beta B1)
- DTNB (dystrobrevin beta)
- EGFR (epidermal growth factor receptor)
- ESR1 (estrogen receptor 1)
- FKBP1A (FKBP prolyl isomerase 1A)
- FOXM1 (forkhead box M1)
- IDH2 (isocitrate dehydrogenase (NADP(+)) 2)
- IFT122 (intraflagellar transport 122)
- IFT74 (intraflagellar transport 74)
- ITIH4 (inter-alpha-trypsin inhibitor heavy chain 4)
- ITSN1 (intersectin 1)
- LAMB4 (laminin subunit beta 4)
- NEMP1 (nuclear envelope integral membrane protein 1)
- NRXN2 (neurexin 2)
- OPRM1 (opioid receptor mu 1)
- PLEKHH3 (pleckstrin homology, MyTH4 and FERM domain containing H3)
- PRMT2IP (PRMT2 interacting protein)
- PTMA (prothymosin alpha)
- PYCR3 (pyrroline-5-carboxylate reductase 3)
- SIGLEC8 (sialic acid binding Ig like lectin 8)
- SPICE1 (spindle and centriole associated protein 1)
- STAT5B (signal transducer and activator of transcription 5B)
- ULK2 (unc-51 like autophagy activating kinase 2)
